Organism: Homo sapiens
Source: Enrichr library LINCS L1000 Chem Pert
Set type: genes differentially expressed after treatment with a drug or compound
Resource: https://clue.io/

Up-regulated or higher (72):
NPBWR2, APOE, SERPINA6, ITGB3, NR0B2, ZWILCH, PTPRC, RPS6KB1, ANKMY1, MOG, HLF, AKAP13, DTL, ATN1, NFKBIB, FBXO7, ARHGEF3, HMBS, NRP2, LGALS8, MTERF4, ITGA4, SYT11, C5, ZSCAN5A,
EXOSC4, KCNS3, NR0B1, TBC1D1, PAX8, KLHL22, ZXDC, PGAM1, INO80B, RPA2, CRY2, HDGFL3, MAP4K5, NCR1, ABCC8, CNOT4, MSX1, MELK, LOC145678, NR2F6, DNTTIP2, DDR2, CHAC1, DPF2, HSPH1,
TALDO1, RBKS, TANC2, EPS8, ST3GAL6, MDN1, ZXDB, ZNF10, KCNK5, PMP22, MLF1, SYT1, ZWINT, PMPCA, EIF4B, IGHM, INTS9, CCND2, C2CD5, WASHC3, ZSWIM1, ATP6V0A1

Down-regulated or lower (24):
- ACTL6B (actin like 6B)
- ADK (adenosine kinase)
- AP3D1 (adaptor related protein complex 3 subunit delta 1)
- ARRB2 (arrestin beta 2)
- ASAP3 (ArfGAP with SH3 domain, ankyrin repeat and PH domain 3)
- ASF1A (anti-silencing function 1A histone chaperone)
- ATP2C1 (ATPase secretory pathway Ca2+ transporting 1)
- B4GALT7 (beta-1,4-galactosyltransferase 7)
- BCLAF1 (BCL2 associated transcription factor 1)
- BCR (BCR activator of RhoGEF and GTPase)
- BDH2 (3-hydroxybutyrate dehydrogenase 2)
- CASP1 (caspase 1)
- CAV2 (caveolin 2)
- CDK5RAP3 (CDK5 regulatory subunit associated protein 3)
- CIB2 (calcium and integrin binding family member 2)
- CMAS (cytidine monophosphate N-acetylneuraminic acid synthetase)
- CREBBP (CREB binding lysine acetyltransferase)
- CTTN (cortactin)
- GTSE1 (G2 and S-phase expressed 1)
- HCG4B (HLA complex group 4B)
- NOLC1 (nucleolar and coiled-body phosphoprotein 1)
- PPP1R17 (protein phosphatase 1 regulatory subunit 17)
- PTPRJ (protein tyrosine phosphatase receptor type J)
- ZNF821 (zinc finger protein 821)

Gene list: CPC019 A375 6H-BRD-K33116223-10.0
